Organism: Homo sapiens
Source: Enrichr library LINCS L1000 Chem Pert
Set type: genes differentially expressed after treatment with a drug or compound
Resource: https://clue.io/

Up-regulated or higher (68):
- ABHD6 (abhydrolase domain containing 6, acylglycerol lipase)
- ABR (ABR activator of RhoGEF and GTPase)
- ACAA2 (acetyl-CoA acyltransferase 2)
- ACSL5 (acyl-CoA synthetase long chain family member 5)
- AFF1 (ALF transcription elongation factor 1)
- ALDH9A1 (aldehyde dehydrogenase 9 family member A1)
- ALDOA (aldolase, fructose-bisphosphate A)
- BAHCC1 (BAH domain and coiled-coil containing 1)
- BNIP3 (BCL2 interacting protein 3)
- CAPG (capping actin protein, gelsolin like)
- CCHCR1 (coiled-coil alpha-helical rod protein 1)
- CCKBR (cholecystokinin B receptor)
- CCND2 (cyclin D2)
- CD36 (CD36 molecule (CD36 blood group))
- CEND1 (cell cycle exit and neuronal differentiation 1)
- CES2 (carboxylesterase 2)
- CHAC1 (ChaC glutathione specific gamma-glutamylcyclotransferase 1)
- CLEC1B (C-type lectin domain family 1 member B)
- COPZ1 (coat protein complex I subunit zeta 1)
- CYLD (CYLD lysine 63 deubiquitinase)
- DCAF11 (DDB1 and CUL4 associated factor 11)
- DCSTAMP (dendrocyte expressed seven transmembrane protein)
- DDX19A (DEAD-box helicase 19A)
- DNMT1 (DNA methyltransferase 1)
- ECPAS (Ecm29 proteasome adaptor and scaffold)
- ENDOU (endonuclease, poly(U) specific)
- FUBP1 (far upstream element binding protein 1)
- HDC (histidine decarboxylase)
- HYAL4 (hyaluronidase 4)
- ICMT (isoprenylcysteine carboxyl methyltransferase)
- ILF2 (interleukin enhancer binding factor 2)
- INTS9 (integrator complex subunit 9)
- ITGB1BP1 (integrin subunit beta 1 binding protein 1)
- KIF5B (kinesin family member 5B)
- KLHL26 (kelch like family member 26)
- LGALS8 (galectin 8)
- MDN1 (midasin AAA ATPase 1)
- MTCL1 (microtubule crosslinking factor 1)
- MVB12B (multivesicular body subunit 12B)
- NCAPD2 (non-SMC condensin I complex subunit D2)
- NCR1 (natural cytotoxicity triggering receptor 1)
- NFKBIB (NFKB inhibitor beta)
- NOS3 (nitric oxide synthase 3)
- NRIP3 (nuclear receptor interacting protein 3)
- NUP214 (nucleoporin 214)
- NUS1P3 (NUS1 pseudogene 3)
- PAGR1 (PAXIP1 associated glutamate rich protein 1)
- PDE4DIP (phosphodiesterase 4D interacting protein)
- PGAM1 (phosphoglycerate mutase 1)
- PHKA1 (phosphorylase kinase regulatory subunit alpha 1)
- POLR2I (RNA polymerase II subunit I)
- PPP1R14B (protein phosphatase 1 regulatory inhibitor subunit 14B)
- PSMB5 (proteasome 20S subunit beta 5)
- RECK (reversion inducing cysteine rich protein with kazal motifs)
- RPL3 (ribosomal protein L3)
- SFRP1 (secreted frizzled related protein 1)
- SYT1 (synaptotagmin 1)
- SYT11 (synaptotagmin 11)
- TAFAZZIN (tafazzin, phospholipid-lysophospholipid transacylase)
- TALDO1 (transaldolase 1)
- TANC2 (tetratricopeptide repeat, ankyrin repeat and coiled-coil containing 2)
- TCTN3 (tectonic family member 3)
- TRAPPC3 (trafficking protein particle complex subunit 3)
- WASHC3 (WASH complex subunit 3)
- WSB1 (WD repeat and SOCS box containing 1)
- XPNPEP2 (X-prolyl aminopeptidase 2)
- ZSCAN18 (zinc finger and SCAN domain containing 18)
- ZSCAN2 (zinc finger and SCAN domain containing 2)

Down-regulated or lower (24):
ABHD2, ADRA1A, APEH, ARTN, CCDC85B, CDC23, CHRNG, COPE, CPSF7, CTRB2, DLEC1, DPT, HADHB, ILK, LAMP5, NFIL3, NMT1, PPIG, RARB, SCCPDH, SLC39A4, SPATA6, TMEM94, UTP25

Gene set: CPC005 A375 6H-bms 182874 hydrochloride-10.0
